# Plasma Coupled Division-Dependent Hypomethylation GSE70294 2

Organism: Mus musculus
Source: Enrichr library RNAseq Automatic GEO Signatures Mouse
Set type: genes differentially expressed between conditions of a GEO RNA-seq study

Up-regulated or higher (250):
Abcb1b, Agpat5, Alcam, Aldh18a1, Armcx3, Atl2, Bhlha15, Bsg, Calu, Cdr2, Cep76, Chpf, Chst1, Ckap4, Clptm1l, Cnpy2, Cope, Cpeb3, Cptp, Creb3l2, Cxcr4, Dad1, Ddost, Dennd5b, Derl1,
Desi1, Dhdds, Dusp22, Eaf2, Edem2, Egr1, Ell2, Elovl6, Endou, Entpd1, Epcam, Ergic1, Ern1, Ero1a, Exoc6b, Fkbp11, Glcci1, Gm10177, Gmppa, Gnl3, Gorasp2, Gpatch2, Gsr, H13, H1f0,
H1f2, Hbs1l, Hdlbp, Hk2, Hspa13, Ifi211, Ifrd2, Ift20, Ighj2, Ighj3, Ighj4, Ighm, Ighv1-12, Ighv1-15, Ighv1-18, Ighv1-22, Ighv1-26, Ighv1-42, Ighv1-50, Ighv1-53, Ighv1-55, Ighv1-59, Ighv1-64, Ighv1-7, Ighv1-72,
Ighv1-75, Ighv1-78, Ighv1-80, Ighv10-3, Ighv14-2, Ighv14-3, Ighv2-9-1, Ighv5-17, Ighv5-4, Ighv5-6, Ighv6-3, Ighv7-3, Ighv8-8, Ighv9-1, Ighv9-3, Igkc, Igkv1-110, Igkv1-135, Igkv12-41, Igkv12-44, Igkv12-46, Igkv13-84, Igkv13-85, Igkv14-100, Igkv14-111,
Igkv15-103, Igkv17-121, Igkv17-127, Igkv2-112, Igkv3-10, Igkv3-12, Igkv3-2, Igkv3-4, Igkv3-5, Igkv4-53, Igkv4-55, Igkv4-57, Igkv4-57-1, Igkv4-59, Igkv4-68, Igkv4-70, Igkv4-91, Igkv6-15, Igkv6-32, Igkv8-19, Igkv8-21, Igkv8-27, Igkv8-28, Igkv8-30, Igkv9-120,
Iglc1, Iglc2, Iglc3, Iglv1, Iglv2, Iglv3, Impdh1, Ipmk, Irf4, Jade1, Jchain, Kdelr1, Kdelr2, Krtcap2, Larp1b, Lman1, Lrrc59, Maged1, Man1b1, Man2a1, Mapk6, Mars1, Mib1, Mogs, Morf4l2,
Mtdh, Mydgf, Mzb1, Nars1, Nfxl1, Nmral1, Nomo1, Nudcd1, Nuggc, Odc1, Ostc, Pecr, Pik3cg, Pla2g12a, Plpp5, Ppa1, Ppp3cc, Prdm1, Prdx4, Prrg4, Psat1, Psme4, Pycr2, Rab2a, Rap1a,
Rcbtb2, Reln, Rexo2, Rhob, Rhobtb1, Zfp36, Rnf185, Saraf, Sdc1, Sec24a, Sec61a1, Sec61b, Sec62, Sec63, Shmt2, Slamf7, Slc16a1, Slc16a6, Slc31a1, Slc33a1, Slc39a14, Slc39a7, Slc3a2, Slc41a1, Slc44a1,
Slc7a5, Socs2, Spcs1, Spcs2, Spcs3, Speer1d, Speer1f, Speer1g, Speer1i, Spint2, Spty2d1, Srm, Srp19, Srp68, Srpra, Srprb, Ssr1, Ssr2, Ssr3, St14, Stard5, Stt3a, Sub1, Surf4, Timm21,
Tm9sf2, Tmed10, Tmed2, Tmem214, Tmem248, Tmem39a, Tmem97, Tns3, Top1, Tpst1, Tram2, Trib1, Trp53inp1, Tspan13, Tubb6, Txndc11, Txndc5, Uap1, Uba5, Ube2j1, Vegfa, Xbp1, Yars1, Yipf5, Zmpste24

Down-regulated or lower (250):
Cyrib, Plekhg2, Tlr1, Sipa1, Inpp5f, Gimap3, Esyt1, Dennd1c, Ankrd44, Pip4k2a, Ackr2, Ppp1r9b, Slc25a19, Cd37, Pou2f2, Naaa, Irf8, Zbtb32, Snx2, Rhof, Bmp2k, Fmnl3, Flna, Ly86, Parvg,
Abca3, Cblb, Cyth4, Cd180, Cd22, Kmo, Sash3, Lrrk2, Rasgrp2, H2-DMb2, Ercc6l2, Il9r, Slc28a2, Lyn, Ift140, Themis2, Setd2, Btg1, Rhbdf2, Fcrl1, Tmem131l, Dennd4a, Samd9l, Tbx21, Bin1,
Rasal3, Abi3, Bank1, Gmip, Zc3h12d, Ttyh3, Hhex, Gimap4, Jak1, Tmsb4x, Rasgrp1, Blvrb, Ifi209, Bcl11a, Grb2, H2-Ob, Cd19, Il4ra, AB124611, Ceacam1, Cd79a, Arhgap17, Abca2, Pstpip1, Plek,
Tle3, Fcgr2b, Lsp1, Zfp217, Tmem131, Gbp2, Marcks, Spib, Arhgef18, Gns, Vav2, Lacc1, Scd1, Fgr, Twf2, Il10ra, Stx7, Ptpn6, Cotl1, Card11, Bcl2a1b, Susd1, Plac8, Sbno2, Btla,
Pikfyve, Blk, Evi2b, Arap1, Stat6, H2-DMb1, Itgb1, Myo1f, Tbc1d10c, Plxnc1, Sh3bp5, Stk10, Siglecg, 9930111J21Rik2, Fcrl5, Sp140, Mndal, Napsa, Sh3bgrl3, Itpr1, Nedd9, Sh3pxd2a, Hck, Dnmt3a, Sesn3,
Lcp1, Heg1, Tmem229b, Sp140l1, Hpse, Sbk1, Klf3, Zeb2, Cd83, Lbh, Pik3r6, Ccdc50, Stk17b, Plec, Vpreb3, Rcsd1, Ncf1, Cyb561a3, Lynx1, Rubcn, Chd3, Usp25, Rabep2, Hivep3, Cnn2,
Notch2, Ripor2, Jak3, Ablim1, Arhgap25, Cib1, Ptprj, Aldh2, Orai2, Relt, Acap1, Ms4a1, Syk, Fmnl1, Sp110, Plekho1, Dtx1, Snn, Tfeb, Pik3c2b, Add3, Ppp1r18, Elk3, Ncf4, Gpsm3,
Gbp3, Rfx5, Bcl9l, Zdhhc13, Aff3, Mpeg1, Traf1, Ptms, Ncf2, Fgd2, Sema7a, Pold4, Capg, Pik3ap1, Myo1e, Tlr9, Ptprc, Mgat5, Wdr1, Lyst, Malt1, Slc44a2, Dock10, Bhlhe40, Dennd4b,
Bcl9, Plxnb2, Wdfy1, Evl, Ppm1m, B4galnt1, Prkcb, Rnf157, Cnpy3, Cnn3, Arap2, Rin3, Cd38, Sema4b, Gypc, Gimap8, Ifi203, Tm6sf1, Csprs, Bcl7a, Gm2a, Ctsa, Wdfy4, Irag2, Bhlhe41,
Lmo2, Sell, Arhgef3, Fam43a, Sh2b3, Elf4, Akna, Akap13, Cfp, Mical1, Cd72, Tgfb1, Pax5, Nedd4, Arhgap4, Ltb, B4galt5, Il21r, Ciita, Lat2, Sorl1, Chst3, Ccr6, Ptpn1, Myo1g

Study: GSE70294
